# CA2

Organism: Homo sapiens
Source: Harmonizome dataset CM4AI KOLF21J CRISPRi Gene Perturbation Atlas
Set type: gene perturbation
Association: gene-gene perturbation associations by differential expression of gene A following perturbation of gene B
Measurement: gene expression by RNA-seq

carbonic anhydrase II. The protein encoded by this gene is one of several isozymes of carbonic anhydrase, which catalyzes reversible hydration of carbon dioxide. Defects in this enzyme are associated with osteopetrosis and renal tubular acidosis. Two transcript variants encoding different isoforms have been found for this gene. [provided by RefSeq, Jun 2014] (NCBI Entrez Gene Database, 760)

Increased expression (231):
AMDHD1, TLE2, PKD1L1, MEDAG, SAXO5, SPATA22, LYG2, NDP, RSPH4A, COL9A2, PRSS21, BTC, BRINP2, GREP1, PTGS1, CYGB, MEIS1, AKR7L, GSTT4, UNC13C, GPRC5D, CAPNS2, FABP1, PCDHB7, DEGS2,
KNG1, TNFRSF13B, SLC6A2, SLC6A3, MS4A4A, TMEM176A, GPR52, ROBO4, SCN2B, STKLD1, CLEC19A, GMFG, KHDC3L, KCNE1, CPB2, MPO, CPLX1, CYP7A1, NMUR1, SLC22A7, TDRD9, GNAT1, OR10A3, FOXR1, AIFM3,
GRP, PAX6, MANSC4, GABRA4, GPR22, PTGFR, PMCH, ABCC3, ITK, CLDN16, CCER2, MYH1, CXCL13, OTOR, FIMP1, CEACAM8, CHRNA6, IQCF1, OPRM1, ROPN1B, H3-5, SPMIP10, THSD8, H4C15, ACP7,
MYMK, GLYATL1B, TENT5D, CPLANE2, ANGPTL8, ADRB1, OR52E4, MIA, TMEM235, MEOX2, CKM, MAP1LC3C, SLC35D3, HHEX, HBA2, CFL1, CCR3, SASH3, SAA4, C4orf50, MROH5, PRG4, ARMC12, FMR1NB, STARD6,
SAMD11, PTH, PGA5, CST11, CMTM5, CAMK2A, PRM1, GOLGA6A, CALHM3, PKDREJ, NPBWR1, APOC2, MAB21L2, MAB21L1, SERPINA6, MAP3K19, CYSLTR1, MPZL2, STAB1, LRRC46, GNA15, OR56A4, NLRC3, LDLRAD3, CEBPA,
THTPA, KCNS1, IL19, IL1B, PGR, DCT, NYX, CNR2, GBX2, DENND2D, CLEC18B, CLEC18A, GJC2, SRD5A2, SYNGR4, NTN5, PRDM9, MDGA1, ZNF596, ITGA10, CT55, KCNV1, TF, AMN, DMRT1,
SPHKAP, GALNTL5, WFDC8, ANKRD30B, FCGR3A, TMPRSS12, RBP4, PRAP1, POTEI, ICAM4, PRRX1, DSPP, C5AR2, ADRA1B, TGM6, CD33, ZC3H11B, MS4A12, ASCL5, ABCA10, TCN1, ANGPTL3, PADI1, TGM7, LIMS3,
OR13A1, FGF7, ALOX5AP, TMPRSS15, DBX2, PDCD1, IER5L, DDX53, C9orf50, ZFAND2B, BEST2, CCNJL, ANAPC16, PDS5A, TMEM126B, ZWINT, PLCXD3, G3BP2, CASTOR2, OSBP, MYL11, NRBP2, DGAT2L6, NFAM1, FOXN3,
SEMA3F, SNX11, LMAN2, TFPI, CLIC5, SERPINI2, PCDHA6, MEGF9, ASCL2, LAMB3, NAPSA, OSBPL6, METTL13, MRPL41, TOM1, ALDH4A1, ATE1, SLC35C1, MBNL1, ITGA1, STAC, FANCA, LEMD2, TRMT9B, PCLAF,
SPATA33, P4HB, DGCR8, TSPAN15, FCGRT, NEBL

Decreased expression (107):
SLC5A5, NDNF, ZNF841, ADM5, TSGA10IP, TNFAIP3, CORT, DLST, ESR1, SHE, RASSF6, LMNTD1, TNS2, IL17REL, SGCZ, TUBB1, FCMR, PLEKHG7, ZBTB12, SLC5A2, HPCAL4, RNASEH1, USF2, LRRC55, AMBP,
OLFM3, SEMG1, SNX31, PTGR1, CCDC9B, TIE1, PCDHGA4, EGR2, SFRP4, RASL11A, TNNI3K, OPTC, ADAM7, SCT, DPH1, CDH2, VPS52, CCDC181, NLRP7, INSM1, IPO13, PNMA6A, ENTREP3, CADM2, GIGYF1,
TMEM33, AHSP, CC2D2B, POPDC3, CREB3L4, RASGRP2, MTMR1, ELMO2, MDGA2, MRPL18, LRRC47, ENPP2, KCTD11, MATN3, C4orf51, H3C2, STARD3, IL17RC, F8A1, SREK1, STOM, ANKEF1, DHX33, TONSL, BZW1,
RHOG, SMG8, PANK1, CYP2C8, NACAD, GPCPD1, FRMD1, SLCO2A1, TMEM165, DBNL, TAF7, ALDH3A2, C11orf68, DDX25, USP53, TRDN, ISOC1, CCDC159, MBOAT2, BAIAP2L2, FER1L6, SLX9, C6orf52, ACSS3, FGF23,
WFDC3, ESYT2, ERV3-1-ZNF117, SMARCD2, UNC80, SULT4A1, PLCG2
